Organism: Homo sapiens
Source: Harmonizome dataset LINCS L1000 CMAP CRISPR Knockout Consensus Signatures
Set type: gene perturbation
Association: gene-gene associations by differential expression of gene A following perturbation of gene B
Measurement: gene expression by L1000 assay

Increased expression (250):
IFI27, ISG15, IFIT1, HSPB1, LGALS3BP, PENK, CCL20, ASS1, MX1, IFI44L, PLCB1, CHAC1, LAMB3, RELB, ANO1, EIF5, TNNC1, HMOX1, IFI44, BMP2, PTGES, ASNS, CXCL8, NEDD9, SELE,
MET, CFD, USP18, IFI6, CNOT4, IFITM1, IL6, S100P, ATF3, OAS1, ISG20, HBEGF, HERC6, OASL, GPRC5A, CTH, PTN, RBM34, MX2, EGR1, IL36G, PARP12, ODC1, CALB1, HSPB8,
GRK5, HERC5, CES1, OAS2, IFIT3, ID3, EFNA1, BST2, NR4A2, OAS3, SLC6A14, GARS1, AOPEP, GBP2, SNAP25, ADAR, LYPD1, HSPH1, CDKN1A, EDN1, FOSL2, TAC1, FIS1, ACTA1, XAF1,
VWF, TGM2, SAMD9, LAMC2, WARS1, RNASET2, ACKR3, BCL3, HOMER1, MSLN, ATP9A, TNNC2, STAT3, NUDT4, UCP2, TTN, CASP10, MSX1, TCAF1, WIF1, RIGI, FXYD5, AGR2, ARFGEF2, CCN2,
CKM, IFI35, ZYX, CX3CL1, AREG, NFKBIA, LGALS13, SMAD3, HSPA1A, SLC2A5, TGIF1, RBM39, FKBP11, HSPA8, PDE4B, NELL2, TNFSF10, FEZ1, NKX2-1, WDR7, XIC, KLF6, MYO1B, LAMP3, SNAPC1,
THBS4, IGF2BP2, SP100, LPIN2, PLAUR, SYNM, IFIT2, LIF, MYBPC1, PMAIP1, CD93, KDM6A, AKAP8, WDR45, TSPAN8, MAST4, RSAD2, SLC16A5, PALLD, AMPH, ZFAND5, NMNAT2, KLHL41, STATH, TNFRSF10B,
TRIP12, TMEM100, SFTPB, MAGED2, CSNK1A1, SLC2A3, CARD10, ERP29, GNAS, CSRP1, KRT14, SIK1, JUNB, ANXA1, CASP7, L1CAM, TMEM185B, NEFM, TNFAIP3, CD55, HSP90AA1, C6orf62, IFIH1, ZNF423, MACF1,
DLX5, CEMIP, NR4A1, PSAT1, MECOM, FUT1, ID1, MXI1, MAGEA1, ITM2C, RRBP1, DNAJC2, PTCH1, NCOA6, MAP4K4, ZC3HAV1, AKAP9, SYT1, USP47, TKTL1, SRGN, BTG3, HSPD1, AFF1, SP110,
ADGRG2, CXCL5, CYP4B1, CDV3, ELF1, TPM2, ATF6, TIMM17B, ERGIC3, ATF4, FBXO11, LRRN3, NLRP2, TRIM22, CSRP3, AKR1C2, RNF10, HAS2, ATIC, DES, CAV1, YTHDF1, USP6NL, ATP10B, MAFF,
SHFL, ITPR3, OLFM1, KLF9, MYL1, CARMIL1, SERTAD2, DNMBP, GTF2IRD1, DACH1, GPX2, JMJD6, FOLR1, SLPI, BCAT1, GPX7, CREB3L2, AKAP12, FOXE1, ICAM2, USP9X, NCOA2, CDR2, MYOZ2, MMP10

Decreased expression (249):
SSBP2, MAP7, CA2, DNAJA3, TMEM158, ATP6V1D, SERPINE2, HMGCS1, PRKAR2B, CDC20, CXCL14, GAL, TOX3, ANPEP, GJA1, SPINK2, RAPSN, GREM1, HOXB2, CRISP3, PLXNC1, CHI3L1, SKAP2, HS2ST1, ADO,
FGFR3, QPCT, LTF, SPON1, FASN, MSMO1, S100A8, MMP9, SNCA, GATM, TNC, FCER1A, IMPA2, RNASE6, CCL19, HBD, FGL2, ZFP36L1, CXCL12, S100A9, RNASE1, CPB1, CYB5A, COL18A1, CXCL9,
GAS1, CPA3, PDZK1, BEX4, NPY1R, PHACTR2, UGT2B28, LPAR1, DLK1, GUSBP3, SLC4A4, HMGB3, CLEC10A, SH3BGRL, VCAM1, IDO1, HOPX, AGT, LGALS2, MS4A1, DHCR24, SDC2, CRIP2, PPL, SLC27A2,
EXPH5, RDH11, BBOX1, SCGB1D2, INSM1, CD59, ATP10D, CNN3, S100A4, COCH, PERP, GBE1, PLAGL1, PDGFD, DHCR7, FADS1, HTRA1, SLC44A4, MEIS2, FAIM, NPY, SELENOP, KRT8, CD52, ABCC4,
ZNF264, LDOC1, KRT10, TPSAB1, AK4, AMH, PLEKHF2, GUCY1A1, CPVL, PHLDA2, CD36, IGSF6, RAB25, DCT, MAF, CST6, TM7SF2, GCG, NTS, TGFBI, GJB1, ZNF652, CD40, FXYD2, FABP5,
ELOVL5, KCNE4, RAB38, SFRP1, AKR1B1, NUSAP1, AMD1, HS3ST1, TRIB2, FARP1, MPC2, NIBAN1, ZNF226, ARID4A, CALML3, APLP2, TMSB15A, LRP2, ST6GALNAC5, ADM, IGLL1, QDPR, PCK1, KRT6B, CAMP,
CD84, LGALS1, GNAO1, DEPTOR, NID2, NUP210, CILP, KAZN, SPTSSA, AOX1, ARHGAP29, LSP1, LRIG1, TRPS1, PEA15, GUCY1B1, ESRP1, RPS4Y1, VPREB3, RCAN2, SMARCA1, NMU, IDH2, SPAG16, LEF1,
ADAM28, ECI2, C1orf115, TDO2, CDH3, PROM1, COL10A1, CELA3A, KRAS, KYNU, CLEC7A, EIF5A, SERPINA6, ABHD10, ALDH1L1, ERMP1, NPM3, HSD11B1, ARPP19, ADAMDEC1, TCF4, EPS15, GNG12, POLE2, CCZ1B,
NEAT1, RUFY3, COMMD8, MT3, REXO2, CRAT, PMEL, FAM162A, SERPINA1, AHSP, ITGAE, FMO1, GCA, GSTA1, SERPINI1, MAP3K5, SHOX2, GTPBP8, TMX1, ANGPT1, CP, VIM, ASRGL1, TNFAIP6, DAB2,
GNA11, ACTB, LCN2, STRN3, VAV3, SNX10, VCAN, PTPRN2, GLB1L2, CDS1, UGDH, CHN2, TUBA1A, LMNB2, TMBIM4, ASPH, DPYD, ACSL1, SLC15A2, HLA-DMB, FJX1, MCUB, AHR, CCNB2

Gene set: EGR2
early growth response 2. The protein encoded by this gene is a transcription factor with three tandem C2H2-type zinc fingers. Defects in this gene are associated with Charcot-Marie-Tooth disease type 1D (CMT1D), Charcot-Marie-Tooth disease type 4E (CMT4E), and with Dejerine-Sottas syndrome (DSS). Multiple transcript variants encoding two different isoforms have been found for this gene. [provided by RefSeq, Oct 2008] (NCBI Entrez Gene Database, 1959)
Link: https://ncbi.nlm.nih.gov/gene/1959
